Gene list: Remodeler Bptf Stemness Gene-Expression GSE108438 1
Species: Mus musculus
Database: Enrichr library RNAseq Automatic GEO Signatures Mouse
Study: GSE108438
Set type: genes differentially expressed between conditions of a GEO RNA-seq study

Up-regulated or higher (250):
Rpn1, Col5a3, Mpzl2, Slamf9, Leprotl1, Nrp1, Rpia, Alg3, Herc2, Srm, Ca12, Mars1, Gm9892, Fmc1, Gk5, Ghitm, Exoc4, Slc35d1, Clec4e, Pcdh9, Galnt6, Dennd2a, Zpbp, Pi16, P2rx3,
Pde4dip, Hyou1, Iars1, Paqr3, Gpr141, Slc19a2, Tars1, Hebp2, Ttc7, Ccng1, Itgb7, Slc26a8, Pfdn6, Xpot, Trim66, Ccdc107, Slc25a39, Dab2ip, Gm12671, Ctf2, Arl14ep, Cebpg, Cyb5r2, Otogl, Tmeff1,
Usb1, Ubr2, Tmem147, Aldh1l2, Aoah, Igfbp6, Ddit3, Slc7a11, Phlda3, Parvg, Eda2r, Bax, Synpo2, Fam135a, Flna, Krtcap2, Pip4k2b, Tbcb, Enpep, Lacc1, Kifc3, Pck2, Cdh17, Phgdh, Gm6882,
Cars1, Tacc2, Septin11, Chac1, Mia2, Nupr1, Ugt1a7c, Emp2, Atp2a2, Rtn4rl2, Piga, Tmed10, Perp, Arfgef3, Nop2, Kif1b, Cfap53, Dgkg, Otos, Elovl2, Ybx2, Ssr4, Dlk1, Dvl1, Mc5r,
Ptpn9, Rrp12, Cpa3, Gm10359, Lhfpl4, Bcat1, Psat1, Ecsit, Wars1, Rassf8, Agap1, Dmc1, Ciart, Niban1, Srpk1, Stt3a, Slc1a4, Slc3a2, Sec61a1, Acot11, Pde8a, Herpud1, Plec, Hspa9, Gars1,
Il27ra, Jdp2, Chd5, Dio2, Piezo1, Mthfd2, Plekha1, Crhbp, Bspry, Aldh18a1, Taf15, Cp, Eif4ebp1, Avil, Sesn2, Inpp4b, Slc7a1, Slc7a3, Rrbp1, Asns, Lamb3, Amz2, Dnm2, Pdp1, Alpk2, Psph,
Ern1, GM20678, Tcea1, Rhbdd1, Trim46, Aen, Ccnd1, Cox6a2, B4galt5, Reep6, Plekha3, Slc25a33, Slc7a5, Metrnl, Larp1, Yars1, Rinl, Adam3, Hint1, Smim13, Uqcrq, Zbtb7b, Soat2, Ltbp4, Glce,
Shmt2, Polr3e, Bbc3, Pcbd2, Dglucy, Glrp1, Adamts20, Trib3, Galnt3, Myh9, Zcwpw1, Usp42, Hsd17b1, Gm13328, Amd2, Ankrd11, Tmem72, Nars1, Eprs1, Pcdhgc3, Slc30a1, Gpt2, Clic4, Mif, Lars1,
Ahi1, Nabp2, Ccnd2, Pgk1-rs7, Slc6a9, Gfi1, Rcc2, Plxna3, Sars1, Hacd2, Inka2, Abhd2, Dock5, Nf1, Cpt1a, Angptl6, Atf5, Fzd4, Sel1l, Nfe2l1, Kif5b, Vma22, Slc1a5, Rsad1, Cyb5r1,
Esyt1, Zmat3, Ifrd2, Vegfa, Ctsg, Nadk, Eif3c, Ccdc88b, Amotl1, Kcnd3, Mdn1, Stc2, Bacc1, Aars1, Pycr1, Csprs, Mcfd2, Foxk2, Mgam, Gdf15, Ero1a, Tm9sf5, Pwp2, Rufy1

Down-regulated or lower (250):
Tmem44, Vps4a, Alpk3, Pbx1, Fam110c, Egfl7, Hsd3b7, Nwd1, Ivd, Ndrg2, Rnase6, Cavin1, C1qtnf12, Armcx1, H2bc23, Uaca, Abca3, Fgd1, Mtss2, Cd200, Pklr, Adcy6, Abcg1, Gm2974, Morn4,
Zmym5, Mpl, Ddah2, Dhx58, Fos, Epor, Zfp467, Plbd1, Bend5, Ptms, Trim30a, Gpr162, Bcl11a, Ermp1, Rufy2, Gab1, Trp53inp2, Syngr1, Sphk1, Dnaaf9, Ppa2, Tmcc2, Zfp618, Srgap3, Blk,
Mier2, Hmgn3, Selenbp1, Iffo1, Sh3bp5, Npdc1, Gucy1b1, B4galt4, Gm7206, Gm15446, Arhgap5, Paqr9, Mpeg1, Matk, Dtd1, Jund, Sdc1, Akr1e1, Retreg1, Mfhas1, Gm20656, Hsd17b8, Ifitm1, Nkx2-3, Armcx2,
Krabd3, Mpped2, Nav1, Zfp36, Med12l, Zfp783, Lamb2, Abhd8, Ank1, Slc16a9, Zscan26, Trim47, B3glct, Rcn3, Nckap1, Bptf, Rec8, Adnp2, Spred3, Fads2, Gimap6, Amigo2, Gspt2, H2bc8, Robo4,
2510002D24Rik, Bgn, Plxnb2, Tfr2, Gm2237, Zfp354c, Rgs2, Scml4, Gm4631, Nrxn1, Actn1, Msrb3, Eid2, Armcx3, Pak1, Jun, Fbxo21, Insig1, Cbx6, Shfl, Slc30a4, Gprc5b, Fxn, Mcl1, Plxnc1,
St3gal5, Smo, H2-DMb1, Cand2, Aqp1, Msrb2, Zfp157, Zfp827, Tro, Nxpe2, Slc36a4, Zfp763, Aif1l, Ca1, Zbtb39, Smim10l2a, Phactr2, Rab4a, Msl3l2, Obscn, Myo5c, Gprasp1, Stard10, Rnpep, Pwwp3a,
H1f10, Cyria, Rab3il1, Rnf216, Sgce, Clstn1, Arhgef10, C1ra, Elmo3, Tspan33, Tet1, Ocrl, Zfp608, Ikzf2, Tgfbi, Zfp30, Map7d3, Spint2, Unc13b, Sdc2, Mmrn1, Lrch2, Ppp1r9a, Shisa8, Zmym2,
Rgs11, Kdelr1, Ccng2, Fam171a2, Tspan6, Hcn3, Dtnbp1, Spire1, Vdr, Crip1, Ca2, Prss50, Ptk7, Gga2, Junb, AC149090.1, Tmem132a, Bhlhb9, Zfp799, Afdn, Ldhd, Naprt, Art4, Carmil3, Zmym4,
Tanc2, Cish, Pfkm, Sgsm1, Dusp3, Zfta, Apoo-ps, Kcnk5, Il18r1, P3h3, Tirap, Rassf4, Zfp286, Mtcl2, Maged1, Lmo2, Pcp4l1, Ermap, Clstn3, Zfp821, Zfp764, Gimap8, Cd63, Dusp1, Obsl1,
Pkn3, Stard4, Timp2, Gprasp2, Kazn, Pgghg, Thsd1, Mr1, Scd2, Sgms1, Phlpp2, Plcb2, Abca1, Pnck, Nipsnap2, Zik1, Zfp820, Cbx7, H2bc27, Pkd2, Pdzk1ip1, Epb41l4b, Clk1, Btg2, Slc38a5
